# CDK2_knockdown_146_GSE31912

Organism: Homo sapiens
Source: Harmonizome dataset GEO Signatures of Differentially Expressed Genes for Kinase Perturbations
Set type: kinase perturbation
Association: gene-kinase associations by differential expression of gene following perturbation of kinase
Measurement: gene expression by microarray

Increased expression (300):
TYSND1, SRP72, TYRO3P, NEK3, FBXW2, SLC25A22, ZNF880, TBX20, SLC22A13, ODAM, NOL4L, WFDC10A, PPARA, KIF1C, RILPL1, SHC1P1, KCNH5, OTULIN, BLZF1, PSME4, LOC643201, PSMF1, SAP30L-AS1, SLC25A51, QRSL1,
RHBDD1, PGM2, GRSF1, FAXC, QSOX2, LOC388456, ODAPH, SLC25A3, GAPVD1, LRRC57, ECHDC2, USF3, RHOXF1, LOC729732, PCSK5, SPPL3, LOC643711, MAMDC2-AS1, KCMF1, SV2C, CCDC88C, NSMAF, ABTB3, C7orf57, RPS18,
ZCCHC17, CASC2, VCP, ARL8A, SNRPN, SYCE3, GIP, ENAH, MS4A7, TNKS, TRHR, CIAO1, KIAA1191, NRBF2, SPATA6, LARGE-AS1, RAB30-DT, UGT2B4, CPEB2-DT, MAP2K5, CASK, SEC23B, OLFM4, STS, BRD3,
INO80, HHIP, METTL1, RPS26, ARID3B, HSPA6, LOC728084, LOC101928973, PREP, TOMM70, SMARCD2, CBFA2T2, ARMCX5, GLIPR1L1, DTX3, DHRS9, RRAGD, ZNF839, BBS5, ADSS2, TIMM10B, MAP3K9, PIK3C2B, INHBC, SAMD12,
CDS1, MRPL3, SLC25A46, MEAK7, ZFP62, ALS2, SST, SUPT20H, RPS3, LINC00301, MTR, GEMIN8, FAM3C, SATB2, CXCR2, LACTB, PEAK1, RASSF9, EPB41L4A-AS2, NCBP3, SPG11, PARVA, CPM, ZNF805, MSL2,
DNAJC24, RPS20, TNFAIP1, CCDC38, SON, WDR82, TADA2B, HERC2, ADARB1, HIVEP1, TMT1B, AFG3L2, DEFB119, PCP2, PSMB1, LINC00851, NR2F1, CCDC68, ZNF814, SLC35B2, PAWR, RPL7, URI1, HSD17B12, UBE2G1,
TUBGCP4, BZW1, YIF1A, MGC16142, NPW, TSC22D1-AS1, GNAI3, CELSR3, ITGA2, LPIN2, RNF2, SLCO1B1, ABHD12B, PLEKHA8, RPL27, SPAG9, TARS3, CAPN7, ZNF473CR, SNX25, ZMYM5, ATP10A, LOC101929144, GFM1, ZFYVE21,
LOC253573, LINC01352, BPTF, EMP1, ZHX3, HDHD5, CDK18, PSMC2, MON1B, GPATCH1, RNF114, CD276, MCFD2, TXNDC15, KIF21A, ANXA3, VMA21, RAPGEF4, PIAS2, IDH1, CDS2, MIR570HG, PDCD2, KARS1, SNTG2,
TNNI3K, HDDC2, ALDOAP2, LOC729083, CIMIP2C, LINC00470, IL17RD, EXT2, BAIAP2L1, TIMM17A, POMZP3, CAVIN4, CDC16, PDCL, SPSB1, ATP11A, RPL6, WDR20, GPRASP3, SYNPO, DCAF4L2, FBXO21, PALM2AKAP2, CH25H, DSTN,
RAB11FIP5, DIO1, ACSL1, SPATA31F1, HMHB1, CCDC154, INPP4A, MRAP2, B3GALNT2, TBC1D2B, RTN4RL2, OBSL1, CER1, TMOD2, USP27X-DT, OIP5-AS1, VPS53, JPH3, LOC101927282, IL11, STK38, MROH7, LOC441178, KLHL5, ARL8B,
PCAT6, IFI16, CSTB, BEST3, EN1, SDHAP1, ENOX1, TMTC1, ZNF233, MTMR6, SFPQ, SAYSD1, HCG18, LOC100133039, SHANK3, ATP11A-AS1, SKIL, KRIT1, RAP2B, CUTC, SLC25A43, PPT1, CAMSAP1, FLVCR1, RNF141,
RUNDC1, FASTKD2, DENND10, APEX1, RP9, RIC8A, PNMA2, SEPHS1, PACS2, MICAL3, SYNE1, ADPRHL1, PLA2G1B, SIK2, NFATC2IP, MTMR9, VIRMA, CBY3, MAP3K12, LEPROTL1, MYOM1, EPPK1, RDH14, LIPC, ZFY-AS1

Decreased expression (300):
ANKRD44, LY6D, TUB, NTRK3, CXCR1, SFTA3, POM121L12, MYH7, ART5, PLA2R1, ESCO2, LOC101927273, DRD2, CRMA, CENPF, KCNT2, CPED1, LOC101929073, SLC4A10, RO60, FAM13A, NAP1L4, TTC41P, RORA, LOC101929504,
TCF20, TOX3, IGF2BP3, APCDD1L-DT, FOXP2, TAGLN2, LOC100289333, SCRG1, CLPS, LINC00867, WWP2, ZNF660, IL23R, STXBP6, C1orf115, NPR2, SOX10, FBLN1, MAPK12, MTMR7, VWA8-AS1, CCDC110, SH3RF2, DKFZP547L112, ZSCAN12P1,
GIMAP1, ATAD3A, CCDC169, KALRN, TMCO5A, ATP10D, P2RY12, NLRP5, LOC145845, CEL, ZNF721, FGD2, TNMD, CDC14B, FOLH1, H3C8, LINC00593, LINC01091, LOC100505851, TMEM132D, LOC100130264, PATE1, LINC00320, FLJ46875, SMIM10,
ST7-AS2, BUB1, ZNF397, RGS5, MTSS1, FLJ34521, AIF1, HOATZ, LOC100506563, TNR, LOC100288490, ERV3-2, SHMT1, CENPA, ADAM20, TLL2, CBLL2, LOC100128185, OSBPL6, HOXC8, ATE1, PTPN22, SLC43A3, NTM, IPCEF1,
PCDH20, ADAD1, PPP1R14D, LOC100507277, PCBP1-AS1, SPAG6, H3C3, LOC388780, OR5E1P, CFAP73, PCDHB15, CSMD1, TCL1A, N4BP2L1, IL1RAPL1, MACF1, ARSL, NOSTRIN, POPDC3, LOC100507424, KMT2A, ZNF425, GNGT2, KCNE2, SNORA74A,
ANKRD30BP2, LAIR1, TAGAP, KRT34, MMP2, RUNX1T1, DRC3, CSMD2, ABCA9, LINC00838, GABRA6, DDR1-DT, LOC440028, PIK3C2G, THAP7-AS1, CNTLN, HOXB6, FAM184B, PIANP, STX2, GRK2, THRSP, EIF4A1, AMZ1, LY75,
CCP110, CD300LB, CRAMP1, GAS2, SMCP, LINC01561, LOC728175, EGFLAM-AS2, GNAO1, AKAP8L, SCEL, EZH1, GZMB, SEPTIN4, CFAP91, TRIM55, UBL4A, ADAM29, PCDH17, CASP10, LILRA6, PBX4, NPY2R, PRSS37, ARMC9,
KRT38, EOLA2, STRC, RPL35A, CFTR, PRL, GPR21, LOC101929454, KCNK17, SRRM4, SLC39A9, ADAM30, MOSPD2, FAM170B-AS1, ESRRG, TMEM200C, UBE2U, LINC00567, DNAJB13, EPB41L3, SPNS1, TAS2R45, SALL3, ST8SIA2, LOC101927151,
FKSG49, CACNA1E, PCSK4, GSN-AS1, MYOC, LOC100506457, NPAS4, LOC340340, KRT33B, RUNX1, BIN1, NADK, PTH2, IGHMBP2, OPRK1, HMGN2P46, MAGIX, BAIAP3, CLCN4, LAIR2, SACK1F, MARK1, TRIM61, RAB36, ARID4B,
TRDN, LOC400654, LCTL, NTS, JAZF1-AS1, FNDC9, PLA2G12B, LOC200830, PPP1R27, GPR137, KCNC4, HGD, LINC00491, CNTN1, HMGB2, KRABD1-AS1, OSER1-DT, B4GALNT3, SLC2A13, ORF1, PDE4C, LOC286370, KCNE1, NSG1, LOC284950,
SRSF6, FAM20A, MSTN, CYLC1, LOC100507351, LILRB2, PPIL2, EPS8L2, BRAF, LOC653602, POU3F2, SPN, UBFD1, GPR15LG, SOHLH2, LOC100630918, GDF15, RGS1, SH3GL1P2, EXOC3L2, MBTPS2, GK, LOC100506071, PITHD1, GOLGA2P5,
ITGB3BP, LOC389199, DNAAF1, MBD3L2, CEACAM4, LINC01424, PSG1, PPP2R3C, PBK, PDCL2, ZNF837, LOC440173, AOC2, SERPINB6, KRTAP19-1, STXBP5L, PCDHGC3, GLRB, LOC101928417, PATE2, TLR3, HRH1, MED31, IGFBP7, CXCL6

Study: GSE31912
Link: http://www.ncbi.nlm.nih.gov/geo/query/acc.cgi?acc=GSE31912
